Organism: Homo sapiens
Source: Enrichr library Proteomics Drug Atlas 2023
Set type: proteins whose abundance changes after treatment with a compound
Resource: https://www.nature.com/articles/s41587-022-01539-0

Up-regulated or higher (141):
- ACTBL2 (actin beta like 2)
- AGPAT4 (1-acylglycerol-3-phosphate O-acyltransferase 4)
- AKNA (AT-hook transcription factor)
- ALAS1 (5'-aminolevulinate synthase 1)
- ALDH1L2 (aldehyde dehydrogenase 1 family member L2)
- ALG12 (ALG12 alpha-1,6-mannosyltransferase)
- AMACR (alpha-methylacyl-CoA racemase)
- ANTXR2 (ANTXR cell adhesion molecule 2)
- APOB (apolipoprotein B)
- ARL15 (ARF like GTPase 15)
- ARSG (arylsulfatase G)
- ATP23 (ATP23 metallopeptidase and ATP synthase assembly factor homolog)
- B2M (beta-2-microglobulin)
- BCAR3 (BCAR3 adaptor protein, NSP family member)
- CAPN5 (calpain 5)
- CCDC47 (coiled-coil domain containing 47)
- CCDC57 (coiled-coil domain containing 57)
- CDC42SE2 (CDC42 small effector 2)
- CHRD (chordin)
- COL13A1 (collagen type XIII alpha 1 chain)
- COL6A3 (collagen type VI alpha 3 chain)
- COQ4 (coenzyme Q4)
- COQ5 (coenzyme Q5, methyltransferase)
- CTTN (cortactin)
- CUBN (cubilin)
- CYBA (cytochrome b-245 alpha chain)
- CYP51A1 (cytochrome P450 family 51 subfamily A member 1)
- DEGS1 (delta 4-desaturase, sphingolipid 1)
- DEPDC7 (DEP domain containing 7)
- DES (desmin)
- DIPK1B (divergent protein kinase domain 1B)
- DLG2 (discs large MAGUK scaffold protein 2)
- DMGDH (dimethylglycine dehydrogenase)
- DNLZ (DNL-type zinc finger)
- DPY30 (dpy-30 histone methyltransferase complex regulatory subunit)
- ENTR1 (endosome associated trafficking regulator 1)
- EPS8L1 (EPS8 signaling adaptor L1)
- ETV5 (ETS variant transcription factor 5)
- EXOSC2 (exosome component 2)
- FCHO1 (FCH and mu domain containing endocytic adaptor 1)
- FDFT1 (farnesyl-diphosphate farnesyltransferase 1)
- FGFR1OP2 (FGFR1 oncogene partner 2)
- FOSB (FosB proto-oncogene, AP-1 transcription factor subunit)
- FOSL1 (FOS like 1, AP-1 transcription factor subunit)
- GAS6 (growth arrest specific 6)
- GJB3 (gap junction protein beta 3)
- GMCL2 (germ cell-less 2, spermatogenesis associated)
- GPAT3 (glycerol-3-phosphate acyltransferase 3)
- GPRC5A (G protein-coupled receptor class C group 5 member A)
- HDAC1 (histone deacetylase 1)
- HINFP (histone H4 transcription factor)
- HPCAL1 (hippocalcin like 1)
- HSD11B2 (hydroxysteroid 11-beta dehydrogenase 2)
- HSPA8 (heat shock protein family A (Hsp70) member 8)
- HTT (huntingtin)
- IFITM3 (interferon induced transmembrane protein 3)
- IFT43 (intraflagellar transport 43)
- IRAK2 (interleukin 1 receptor associated kinase 2)
- ISG15 (ISG15 ubiquitin like modifier)
- JUN (Jun proto-oncogene, AP-1 transcription factor subunit)
- KMT5C (lysine methyltransferase 5C)
- KPTN (kaptin, actin binding protein)
- LAMB3 (laminin subunit beta 3)
- LAMC2 (laminin subunit gamma 2)
- LOXL2 (lysyl oxidase like 2)
- LRRK1 (leucine rich repeat kinase 1)
- MCL1 (MCL1 apoptosis regulator, BCL2 family member)
- MERTK (MER proto-oncogene, tyrosine kinase)
- METTL22 (methyltransferase 22, Kin17 lysine)
- MKS1 (MKS transition zone complex subunit 1)
- MRAS (muscle RAS oncogene homolog)
- MT2A (metallothionein 2A)
- MTUS2 (microtubule associated scaffold protein 2)
- MYBL1 (MYB proto-oncogene like 1)
- MYL3 (myosin light chain 3)
- NDFIP2 (Nedd4 family interacting protein 2)
- NFKBIA (NFKB inhibitor alpha)
- NIBAN1 (niban apoptosis regulator 1)
- NIPSNAP3A (nipsnap homolog 3A)
- NPRL2 (NPR2 like, GATOR1 complex subunit)
- NQO1 (NAD(P)H quinone dehydrogenase 1)
- NRP1 (neuropilin 1)
- NRXN3 (neurexin 3)
- PEX1 (peroxisomal biogenesis factor 1)
- PIP (prolactin induced protein)
- PLAU (plasminogen activator, urokinase)
- PLAUR (plasminogen activator, urokinase receptor)
- PLEC (plectin)
- PNPLA2 (patatin like domain 2, triacylglycerol lipase)
- POLR1D (RNA polymerase I and III subunit D)
- POLR2J (RNA polymerase II subunit J)
- PRELID1 (PRELI domain containing 1)
- PRELID3B (PRELI domain containing 3B)
- PRR5 (proline rich 5)
- PSMC1 (proteasome 26S subunit, ATPase 1)
- PTBP2 (polypyrimidine tract binding protein 2)
- PTGES (prostaglandin E synthase)
- RBM42 (RNA binding motif protein 42)
- RGP1 (RGP1 partner of RAB6A GEF complex)
- RNF146 (ring finger protein 146)
- RNF19A (ring finger protein 19A, RBR E3 ubiquitin protein ligase)
- RPE (ribulose-5-phosphate-3-epimerase)
- RPS21 (ribosomal protein S21)
- RTN4 (reticulon 4)
- SERPINE1 (serpin family E member 1)
- SH3D19 (SH3 domain containing 19)
- SHANK2 (SH3 and multiple ankyrin repeat domains 2)
- SINHCAF (SIN3-HDAC complex associated factor)
- SLC20A1 (solute carrier family 20 member 1)
- SLC25A28 (solute carrier family 25 member 28)
- SLC25A32 (solute carrier family 25 member 32)
- SLC41A3 (solute carrier family 41 member 3)
- SLC61A1 (solute carrier family 61 member 1)
- SLC6A8 (solute carrier family 6 member 8)
- SLFN5 (schlafen family member 5)
- SOD1 (superoxide dismutase 1)
- SPATA2 (spermatogenesis associated 2)
- STC2 (stanniocalcin 2)
- TC2N (tandem C2 domains, nuclear)
- TIGD1 (tigger transposable element derived 1)
- TIMM8B (translocase of inner mitochondrial membrane 8 homolog B)
- TJP1 (tight junction protein 1)
- TMEM14C (transmembrane protein 14C)
- TMEM222 (transmembrane protein 222)
- TNFRSF1A (TNF receptor superfamily member 1A)
- TNFRSF21 (TNF receptor superfamily member 21)
- TRIM29 (tripartite motif containing 29)
- TSPAN3 (tetraspanin 3)
- TULP4 (TUB like protein 4)
- TWSG1 (twisted gastrulation BMP signaling modulator 1)
- UPP1 (uridine phosphorylase 1)
- VAMP4 (vesicle associated membrane protein 4)
- VHL (von Hippel-Lindau tumor suppressor)
- VWA1 (von Willebrand factor A domain containing 1)
- WDR90 (WD repeat domain 90)
- XIRP2 (xin actin binding repeat containing 2)
- XRCC5 (X-ray repair cross complementing 5)
- ZFP62 (ZFP62 zinc finger protein)
- ZNF114 (zinc finger protein 114)
- ZRSR2 (zinc finger CCCH-type, RNA binding motif and serine/arginine rich 2)
- ZYG11B (zyg-11 family member B, cell cycle regulator)

Down-regulated or lower (146):
CPAP, ANGEL1, TMEM98, SPIDR, SP110, FASTK, TMEM131L, FTL, COA5, HERPUD1, ZNF282, DIPK1A, IRX4, NCOR1, ZRANB1, ABCC10, CSRNP2, PTTG1, TTYH3, TSPAN31, GLT8D2, ZNF324, TGOLN2, RNF145, PDE4B,
AKIRIN2, ZNF12, THAP11, ZNF14, PEX12, LYSMD3, ENTPD7, FOXC1, AXIN2, FBXL15, CPD, NPC2, PTPRB, FN3K, ASTE1, FADS3, VMA21, MACC1, MRPL41, ALKBH7, AGPAT5, TIPE1, ALDH3B1, NUDT6, MLF1,
NAT9, TBC1D30, PLEKHA7, LRRC20, SNTA1, EFCAB14, RNASET2, EPHX4, SLC10A4, CCNQ, SPRTN, SIAE, SORT1, RHBDF2, KLHL21, NR2C2AP, SCAND1, ACSM3, KNSTRN, ITPRIPL2, ZDHHC2, TDRKH, BRD10, SON, TMEM59,
CTSC, NFE2L3, SULF2, YBEY, HPSE, SREBF2, RAB36, GRK3, KALRN, ADGRG6, IFFO2, FBXW2, AURKAIP1, NAGPA, PLAAT3, GRAMD2B, ZNF611, UNC93B1, GALNT13, CRIPT, ARHGEF39, ADAP2, HOXA10, ZNF205, CACNA2D2,
CR2, ZBTB14, MBNL2, SLC9B2, POLQ, CLN5, ZNF580, MCOLN1, ABAT, NDST1, SATB1, TSTD2, LRIG3, RFX2, MDK, RASSF5, ALKBH1, CTSV, HDAC7, GLUL, CLN3, GPR108, ACTN3, SKP2, NAAA,
MED12L, MRM2, FBXO17, GLG1, TP73, BORA, BAIAP2, FBXO31, JMJD8, MRPL20, TGFBR1, KIF27, LIPA, KCTD17, AUNIP, ATMIN, MLH3, ZDHHC12, LIMCH1, ETAA1, CCDC9

Set: Rupatadine
